Gene set: MCF7 ROXADUSTAT 1ΜM 24H
Species: Homo sapiens
Database: Enrichr library Sciplex Drug Perturbation Signatures 2025
Set type: genes differentially expressed after treatment with a drug or compound
Resource: https://jaspar.elixir.no/

Up-regulated or higher (499):
AAK1, ABAT, ABI2, ABL1, ABL2, ACO1, AEBP2, AFDN, AGR2, AHCYL1, AMZ1, ANKFY1, ANKRD13D, ANO10, AOPEP, APOD, APPBP2, APRT, ARF1, ARFGEF2, ARHGAP10, ARHGAP24, ARHGAP5, ARID2, ARL15,
ARL6IP1, ARMC9, ARPC3, ARPP19, ARRDC1, ARSG, ARTN, ASAP1, ATF7IP, ATG7, ATM, ATP13A3, ATP5F1B, ATRX, ATXN7, AVEN, BAG6, BAZ1B, BAZ2B, BBX, BCAR3, BCOR, BTAF1, CADM1, CALR,
CAMK2B, CAPN1, CAPNS1, CCDC170, CCDC91, CCL5, CCND3, CCNE2, CCT3, CD44, CDC42EP4, CDV3, CELF1, CENPI, CEP350, CERCAM, CERS6, CERT1, CHCHD2, CHLSN, CHPF, CIAO1, CLDN3, CLU, COG8,
COL12A1, COX6A1, COXFA4, CRK, CSK, CSNK1A1, CSNK1G3, CUTA, CUX1, CYB561, CYP1B1, DAG1, DCAF10, DDI2, DENND1A, DERL1, DGLUCY, DHCR7, DHX29, DIS3, DIS3L2, DLGAP5, DMD, DMXL2, DNAJA1,
DNAJA3, DNAJB14, DNAJC13, DNAJC5, DOCK7, DPM1, DRAM1, DSTN, DTD1, DYRK1A, EIF4G3, ELOF1, ELOVL2, ENO1, ENOSF1, ENPEP, EPC2, EPHA6, EPN2, ERBB2, ERBB3, ERGIC1, ERI3, ESR1, ESRP1,
ESYT2, EXOC5, FAM120C, FBXL17, FBXO28, FBXW11, FERMT2, FGD4, FGFR2, FHIT, FMNL2, FNBP1, FNDC3A, FOXO1, FRMD5, FRS2, FRYL, FUS, FXYD3, GALNS, GEN1, GIGYF2, GINM1, GNA13, GNAQ,
GNAS, GNB2, GOLM2, GPC6, GPR137, GPR143, GSPT1, GTF2B, GULP1, H2AC6, H2BC5, HELZ2, HERC6, HLA-A, HLCS, HLTF, HOMER2, HSPB1, IDE, IDI1, IFI6, IFIT3, IMMP2L, INTS7, IP6K1,
IRF3, ISG15, ITM2B, JMJD8, KDM2A, KIAA0232, KIF20B, KIF22, KLHL23, KMT2C, KPNA2, KPNA3, KPNA4, KRIT1, KRT18, KRT8, KSR2, LAMA5, LAPTM4B, LCMT1, LGALS3, LGALS3BP, LITAF, LMAN1, LMBR1,
LOC112694756, LRCH1, LRCH3, LRP1B, LURAP1L, LY6E, MACROD2, MAL2, MALRD1, MAML3, MAN1B1, MAP2K1, MARK2, MARK3, MAVS, MBD5, MCF2L, MCM10, MDGA2, MDK, MECOM, METAP2, METRN, MICALL1, MLPH,
MNAT1, MPHOSPH9, MROH1, MRPL57, MRPS21, MSI2, MTCH2, MTG2, MYL6, MZT2A, N4BP2L2, NAA35, NADK, NBEA, NCKAP1, NCOA3, NCOA4, NDUFAF6, NDUFB4, NDUFS1, NGLY1, NINJ1, NKTR, NMD3, NOL4L,
NPEPPS, NRCAM, NRG3, NSD1, NSD2, NUFIP2, NUP155, NUP210, OAS3, OASL, OSBPL10, OTUD4, P4HA1, PALLD, PARD3, PARD3B, PARD6B, PARK7, PARP14, PARP9, PATJ, PCGF3, PCM1, PCSK6, PCYOX1,
PDCD4, PDE4DIP, PDIA3, PDSS2, PHF14, PHKG2, PIAS1, PIGU, PIK3CA, PIP5K1A, PISD, PLEKHA6, PLEKHF2, PLXDC2, PMEPA1, PMP22, POU2F1, PPA1, PPA2, PPDPF, PPM1A, PPM1D, PPP1R13B, PPP2R2D, PPP2R5E,
PRKAR1A, PRLR, PRPF40A, PSMA3, PSMA7, PSMD4, PSMD6, PSME1, PTGES2, PTPN12, PTPRF, PTPRG, PUF60, PUM3, QSOX1, RAB11FIP3, RAB2A, RAB30, RABEP2, RABGAP1L, RACK1, RAD9A, RAP2C, RBBP6, RBL1,
RBM47, RBM6, RBPMS, RCAN2, RFWD3, RGS6, RHOBTB3, RIGI, RNASE3, RNF10, RNF149, RNF24, ROBO1, RPL13A, RPL15, RPL19, RPL29, RPL30, RPL37A, RPL7, RPLP0, RPLP1, RPS12, RPS15, RPS21,
RPS27, RPS29, RPS5, RPS7, RPS9, RSL24D1, S100A11, S100PBP, SAE1, SAMHD1, SAR1B, SCAP, SCD, SEC63, SEL1L, SEMA3C, SEPTIN11, SERINC5, SETD2, SFXN2, SGCG, SGMS1, SHC1, SHISA9, SHTN1,
SIDT1, SIPA1L1, SKP1, SLA2, SLC25A2, SLC30A6, SLC44A2, SLC4A7, SMARCE1, SMG7, SNX2, SNX8, SP100, SPCS1, SPOP, SPOPL, SPTAN1, SRGAP1, SRPK2, STAM2, STARD10, STARD13, STAT1, STIL, STRN,
STXBP5, SUGP2, SULF2, SVIL, SYNE2, TANC1, TAOK1, TAOK3, TBC1D31, TBC1D4, TBC1D5, TBC1D9B, TBCK, TBX2, TCFL5, TENM3, TFDP2, TGFB1, THEM6, THOC7, THSD4, TMBIM4, TMEM106C, TMEM178B, TMEM245,
TMEM44, TMEM65, TMTC2, TMTC3, TNFAIP8, TNFRSF10B, TNK2, TNPO2, TNRC18, TOM1L1, TOM1L2, TOP6BL, TPBG, TPD52, TPI1, TRAPPC9, TRIM24, TRIM27, TRIM33, TRIM37, TRIM56, TRIO, TRPC4AP, TSGA10, TTC28,
TTC8, TTF2, TTLL10, TUBD1, TUBGCP2, TXN2, TXNDC16, UBA6, UBE2H, UBE2K, UBE2R2, UBN1, UBP1, UBR1, UBR3, UGDH, ULK4, UNK, UST, VAMP8, VAV3, VIRMA, WARS1, WDR20, WDR26,
WDR47, WIPI2, WWOX, WWP1, XBP1, YEATS2, YIPF4, YLPM1, YWHAG, YY1AP1, ZC3H7A, ZCCHC7, ZER1, ZFYVE1, ZHX2, ZMYM2, ZMYM5, ZMYND11, ZMYND8, ZNF280D, ZNF43, ZNHIT1, ZRANB3, ZXDC

Down-regulated or lower (499):
ACAP2, ACBD6, ACTG1, ACTN1, ACTN4, ACTR3, ADAR, ADARB1, AFF4, AGAP1, AK1, AKAP9, AMBRA1, ANKIB1, ANKRD11, ANKRD52, ANXA4, AP3B1, AP3D1, APBB2, AREG, ARFGEF1, ARHGAP11B, ARHGAP32, ARID1B,
ARPC5L, ASB7, ASH1L, ATF5, ATL2, ATP2B1, B4GALT1, BASP1, BAZ2A, BCAS1, BCAS3, BCAS4, BCL9L, BLTP3A, BMPR2, BPTF, BRAF, BRD2, BRD4, BRD8, BTBD7, BTBD9, CAB39, CALCR, CALM1,
CANX, CAPZB, CBX5, CCND1, CCNI, CD2AP, CD9, CDC42BPA, CDC73, CDK12, CDK13, CDR2, CENPF, CENPP, CERS2, CFAP44, CFLAR, CHD4, CLASP1, CLDN7, CLIC4, CLINT1, CMIP, CNNM2, COBLL1,
COMMD10, COPA, COPG2, COPS3, CPA6, CPSF3, CRTC1, CSDE1, CSE1L, CSNK2A2, CTBP2, CTNND2, CTSB, CTSD, CUEDC1, CUL3, CYRIB, DCAF7, DCDC2, DCP2, DCTN5, DDX6, DHX57, DIAPH1, DICER1,
DLG1, DNAJC1, DNAJC3, DOP1A, DOP1B, DPH6, DSCAM, DSPP, DST, DSTYK, DTNA, DTNB, DYNC2I2, E2F3, EEF2, EEIG1, EFL1, EIF3K, EIF4B, EIF4E, EIF4G1, ELAPOR1, EMCN, EML4, EMP2,
ENSA, EPHA4, EPRS1, EPS15L1, EPS8, ERBIN, ERCC6L2, ETFA, EVL, EXOC6B, EZR, F11R, FAM177A1, FAM222B, FBXL18, FLNA, FOXA1, FOXK1, FOXO3, GABPB2, GALC, GAPDH, GATAD2B, GCC2, GFRA1,
GLG1, GMDS, GMPS, GNA12, GNA14, GNAI2, GNB1, GNGT1, GOLGA2, GOLGA4, GOLGA8B, GSE1, GSK3B, GSTCD, H2AX, H3-3B, HACD3, HDAC8, HDGF, HEATR1, HECTD1, HIF1A, HMGN1, HNRNPA0, HNRNPA1,
HNRNPAB, HNRNPU, HNRNPUL1, HS3ST3A1, HSP90AA1, HSP90AB1, HSP90B1, HSPA5, HSPA8, IDS, IFNAR1, IGFBP5, INO80, INO80D, IPO9, IQANK1, IQGAP1, ISG20L2, ITGB1, ITPK1, ITPR2, ITPRID2, IVD, JADE2, JARID2,
JMJD1C, JUP, KCNK6, KDELR1, KDM5B, KIAA1217, KIF11, KMT2A, KMT2E, KRT80, LCOR, LDLRAD4, LIN52, LIN9, LLGL2, LONRF2, LPCAT1, LPIN2, LPP, LRBA, LRIF1, LRP5, MACF1, MAGI3, MAP2K4,
MAP3K20, MAP3K7, MAP4, MAP4K4, MAP7, MARCHF7, MAST2, MAX, MAZ, MB21D2, MCCC2, MCM7, MCM9, MECP2, MED12L, MED13L, MED29, MIB1, MIDEAS, MINK1, MPP7, MREG, MRPL13, MRTFA, MTMR3,
MTOR, MYCBP2, MYH9, MYO16, MYO1B, MYO1D, MYO1E, MYO6, MZT2B, NAA15, NAP1L1, NBAS, NCAPD2, NCKAP5, NCOR1, NECAB1, NECTIN2, NFAT5, NFATC2, NFIB, NFKB1, NHP2, NOC2L, NOL11, NOS1AP,
NPDC1, NPM1, NR2F2, NRP1, NT5C2, NVL, OGA, OSBPL1A, OXR1, PABPC1, PAICS, PATZ1, PBX3, PCBD2, PCNX4, PDIA6, PDLIM7, PEBP1, PHACTR2, PHC3, PIK3C2A, PIK3CB, PIP4K2A, PKN2, PLCB1,
PLXNA3, PMM2, PODXL, POGZ, POLE, POLR1D, POLR2A, POTEF, PPIB, PPM1E, PPM1G, PPP1R12A, PPP2R5A, PREX1, PRKCA, PRKCSH, PRKG1, PRR11, PRRC2C, PSMA4, PSMB1, PSMD1, PSMD12, PSMD5, PTPRE,
PTPRK, PUM1, PXMP2, QSER1, RAB10, RAB40C, RAB7A, RABL6, RAD18, RAD23A, RAPGEF1, RASGEF1B, RASSF3, RASSF8, RBFOX2, RBM28, RBM39, RBMS1, REEP3, RFC2, RGS17, RNF115, RNF168, RNGTT, ROCK2,
RPL10A, RPL31, RPL34, RPL39, RPL6, RPL8, RPLP2, RPRD2, RPS17, RPS18, RPS19, RPS2, RPS25, RPS6, RPS6KA5, RPS8, RPSA, RSBN1L, RTF2, RTN3, RUNX1, SACK1B, SAMD4A, SAMD4B, SASH1,
SCAF11, SCAMP2, SCAPER, SCYL1, SDK1, SEC22A, SELENOS, SEMA3B, SENP5, SEPHS2, SETD5, SFXN5, SGO2, SLC24A3, SLC25A1, SLC25A12, SLC25A25, SLC25A43, SLC35E1, SLC39A6, SLC7A2, SMAD3, SMARCC1, SMC4, SMURF1,
SON, SOX4, SPAG9, SPIDR, SPRED2, SPTLC1, SPTLC2, SRGAP2B, SRRM2, SSR2, STIM2, STK24, STK39, STX6, STX8, STXBP4, SUMF2, SYTL2, TAF1, TAGLN2, TANC2, TBC1D9, TBL1XR1, TCF25, TCF7L2,
TET2, TFF1, TGFBRAP1, THBS1, THOC2, TJP1, TLE1, TLK2, TM2D1, TM7SF3, TMBIM6, TMED9, TMEM150C, TMEM184C, TNPO1, TOMM70, TOP2B, TPD52L1, TPM3, TPM4, TPR, TPX2, TRAPPC8, TSR1, TTC3,
TUBB, TUG1, TXNRD1, UBA1, UBA2, UBB, UBE2M, UBE4B, UBTF, UBXN2A, UGCG, USP14, USP32, USP34, USP45, USP8, USP9X, UTRN, UVRAG, VANGL1, VDAC2, VEZF1, VMP1, VPS13B, VPS53,
WASHC5, WNK1, XPO1, XRCC6, YME1L1, YWHAE, ZBTB1, ZBTB2, ZC3H18, ZFHX3, ZFP36L2, ZFYVE21, ZKSCAN1, ZMIZ1, ZNF106, ZNF148, ZNF217, ZNF292, ZNF512B, ZNF638, ZNF652, ZRANB1, ZSWIM5, ZSWIM6
